A549 ROXADUSTAT 1ΜM 72H
Homo sapiens, Enrichr library Sciplex Drug Perturbation Signatures 2025

Set type: genes differentially expressed after treatment with a drug or compound
Resource: https://jaspar.elixir.no/

Up-regulated or higher (500):
AAK1, ABCA1, ABCC1, ABCC2, ABCC3, ABCC4, ABCD3, ABR, ABTB2, ACACA, ACBD6, ADAMTS10, AFF4, AGFG1, AHI1, AK3, AKAP1, AKAP13, AKAP8L, AKR1B1, AKR1C1, AKT3, ALCAM, ALDH3A2, ANK3,
ANKIB1, ANKRD18A, ANKRD44, APP, APTX, ARB2A, AREL1, ARFGEF3, ARHGAP18, ARHGAP26, ARHGEF12, ARHGEF28, ARL17B, ARL8B, ATE1, ATOSA, ATP8B1, ATRX, ATXN1, ATXN2, AUTS2, AXIN1, BAIAP2L1, BBX, BCAS3,
BFAR, BHLHE40, BICRAL, BLTP2, BLVRB, BMAL2, BMP6, BMPR1A, BMPR1B, BNIP3L, BRF1, BRWD3, BTBD2, CACNA1D, CACNB2, CADM1, CAMSAP2, CAPN2, CAPN8, CARS1, CBFA2T2, CCAR1, CCDC33, CCDC91, CCDC97,
CCNY, CDC27, CDC42BPA, CDH17, CDK12, CDK17, CDK8, CDKL5, CDR2, CDS2, CEP170, CHD1L, CHD6, CKAP4, CLASRP, CLIP1, CLIP2, CLIP4, CLTA, CLTC, CNKSR3, CNOT2, CNOT4, CNTN1, CNTNAP3,
CNTNAP3B, COG5, COL4A3, CP, CPEB2, CPEB4, CPLANE1, CPPED1, CPT1A, CSDE1, CSNK1A1, CSTPP1, CTDSPL, CUL4A, CYB5B, CYP3A5, D2HGDH, DAZAP2, DCAF6, DCP1A, DDIT3, DDX19A, DENND11, DENND4A, DGKH,
DIS3L, DNAAF9, DNAH14, DNAJC1, DNAJC10, DNAJC7, DPYSL2, DSCAML1, DUSP16, DYNC1H1, EAPP, EEIG1, EGFR, EHBP1, ELOF1, EML2, EML4, ENOSF1, ENSA, EPB41, EPB41L5, EPHX1, EPN1, EPS8, ERGIC1,
ESYT2, EVA1C, EVI5, EXOC6B, EZH1, FAM107B, FAM168B, FANCL, FBXL20, FBXW7, FCGBP, FCHSD2, FEZ2, FGA, FGD4, FGD6, FILIP1, FMNL2, FN1, FNBP4, FNDC3A, FUT8, GAB2, GALNT15, GCLC,
GCLM, GDF15, GFPT1, GLS2, GNAQ, GNB1, GNE, GOLGA4, GOLM1, GORASP2, GPCPD1, GRAMD1A, HDAC9, HEATR5A, HELZ, HIP1, HIPK3, HM13, HNRNPC, HNRNPF, HSD17B14, HSF1, IDI1, IFT172, IFT52,
IGFBP3, IMMP2L, IRAK2, ITCH, ITGA3, ITGB1BP1, ITGB5, ITM2C, IWS1, KDM5B, KDM6A, KHDC4, KIAA0232, KIAA0319L, KIDINS220, KIF13B, KLF5, KLF6, KLF7, KLHL5, KMT2E, LARP4, LDLRAD4, LGR4, LGSN,
LHFPL2, LIMS1, LINGO2, LPGAT1, LRCH3, LRMDA, LRP10, LRP12, LTBP1, MACROD2, MAGI3, MAML3, MANBA, MAP3K2, MAP3K20, MAP3K21, MAP4K4, MAP7, MAPK1, MAST2, MAST4, MCFD2, MCU, MDM2, MED13,
MED13L, MFSD11, MFSD6, MFSD8, MGAT5, MGLL, MIA3, MICU1, MKLN1, MLPH, MON2, MORC2, MRC2, MUC5B, MYO18A, MYO1D, MYO9B, N4BP2, N4BP2L2, NAA38, NBEA, NBEAL1, NCEH1, NDFIP1, NDUFA10,
NEBL, NECTIN2, NEDD4, NEK1, NEK9, NFAT5, NFATC2IP, NIPA1, NOSTRIN, NPAS2, NQO1, NR1D2, NRG1, NSD3, NSMCE4A, NT5C2, NUAK1, OGA, OPA3, ORC4, OSBP2, OSBPL10, OSGIN2, OTUD5, PACS1,
PAFAH1B1, PAQR5, PAWR, PCBP2, PCDH9, PCDHB16, PCED1B, PCMTD1, PDE8A, PDIA5, PDK4, PELI2, PHACTR4, PHF3, PI4KA, PKN1, PLA2G4A, PLCB1, PLCXD3, PLEKHH2, PLOD2, PLPP1, PLPP3, PMEPA1, POC1B,
PON2, POU2F1, PPARG, PPHLN1, PPM1H, PPM1L, PPP1CB, PPP1R13B, PPP2CB, PPP6R2, PRG2, PRICKLE2, PRKN, PRKRA, PRPF3, PSEN1, PSME4, PTBP3, PTK2, PTPN3, PTPRK, PTPRM, RAB1A, RAB6A, RABEP1,
RALGAPA1, RALY, RANBP10, RAPH1, RB1CC1, RBFOX3, RBM39, RBM41, RBM47, RBPMS, REEP3, REST, RGS17, RHOA, RHPN2, RNF111, RNF115, RNF145, RNF216, RNF217, RNF38, ROCK2, RORA, RPS23, RPS6KA3,
RSL24D1, RSPO3, SAMD12, SCMH1, SERINC5, SESTD1, SETBP1, SFXN5, SH3D19, SH3PXD2A, SH3RF1, SHLD1, SHLD2, SIDT1, SIK3, SIRT2, SLC16A3, SLC22A3, SLC41A2, SLC44A1, SLC6A4, SMAD2, SMARCA1, SMIM14, SMYD3,
SOX4, SPICE1, SQSTM1, SREBF2, SREK1, SRSF11, ST3GAL1, ST3GAL3, SUSD1, SVIL, SYT1, SYTL2, TACC1, TACC2, TANC2, TANK, TAOK3, TBC1D23, TBC1D4, TBC1D5, TBC1D8, TBL1XR1, TCF7L2, TDG, TENT2,
TESC, TFPI, THOC2, THSD4, THSD7A, TLK1, TM4SF20, TMEM181, TMEM44, TMEM65, TMTC2, TNFRSF10B, TNFRSF21, TNFSF15, TNPO3, TNRC18, TNRC6B, TOB2, TOM1L2, TPD52L1, TRIO, TRPC4AP, TSC22D2, TTC39B, TUBD1,
TUBG2, TXNDC15, UBAP1, UBE2D2, UBE2E1, UBE2G1, UBE2H, UBR5, UGDH, UNC13B, UNK, UQCC1, USF2, USP32, USP4, USP54, VGLL4, VPS13A, VPS36, VPS51, VPS9D1, WAC, WDR26, WDR59, WDSUB1,
WIPF1, XBP1, XIAP, XPR1, YAF2, YIPF6, YWHAZ, ZBTB20, ZBTB38, ZBTB4, ZC3H12C, ZC3HAV1, ZDHHC2, ZDHHC9, ZFAND3, ZFHX3, ZHX2, ZKSCAN1, ZMYM2, ZNF148, ZNF644, ZNF652, ZSWIM5, ZSWIM6, ZSWIM7

Down-regulated or lower (500):
ATP5MC1, YWHAB, TRA2B, CHRNA5, RHOF, RPLP1, VCL, PTGR1, ZRANB3, COX8A, POLA1, KIF4A, FANCC, LARP4B, KIF15, SPECC1, RALGAPB, BRAF, TEAD1, RPN1, NSD2, UBB, PSMD5, NUP62, PANK2,
PHF20, DHDDS, PCCA, MYO10, PCLAF, ANXA2, KRT81, RPL37, RBBP7, SMC3, PPP6R3, RNF34, RPS12, TMBIM6, PRRC2C, GNPDA1, PSD3, MSH2, KIAA0319, POLR1A, IGFBP4, SKA2, HACD3, RPL5, SLC25A5,
LYPLA1, PGAP1, RPL4, MTUS1, RPLP2, CSGALNACT1, CAV1, RPL32, SET, AOPEP, CD44, PKM, HSPA8, RBBP6, CTSB, NCKAP1, GRIN2B, GINS1, SERPINA2, FLNB, SLC3A2, CENPK, PHB1, ITFG1, HSP90AA1,
DCAF1, FLNA, EXOSC5, ZC3H3, CACNA2D1, AHCTF1, MPHOSPH9, POTEF, KIF11, ANXA4, PRRC2B, PTPN11, MGST1, RB1, ANKFY1, PDE4D, PACSIN2, RNF43, NXPE3, CPSF3, FANCI, AKAP12, EEF1A2, RPS3, BRCA1,
LAMB1, MISP, RBM33, TBX18, LMNA, SYNE2, MUSK, MAP3K14, NUP210, DEPDC5, AKR1B10, DDB2, CDKAL1, BRIP1, EHMT1, RAD9A, KDM2A, CSNK2A2, DENND5B, PLEKHA6, ECT2, PRC1, PTEN, TXNDC12, HECTD4,
PRSS23, FADS2, CSPP1, P4HB, ARHGAP12, DBF4B, PLEC, DHX57, VDAC1, TXN2, MAVS, DCBLD2, NFATC3, SLC30A7, NOP58, MAPK1IP1L, CCDC138, KYNU, RPS5, NCAPD2, EIF5, KRT7, TPM4, PLOD1, DDAH1,
STX8, RPS14, DNM1, PSMD14, DIDO1, PDE4B, BMPR2, HELLS, GSTCD, ALDH3A1, RPL23A, TRPM7, ZNRF3, MBTD1, REV3L, EDARADD, ZFAND6, PRKCSH, TAF15, CCT5, MAPKAP1, YTHDF3, RPS29, GABRB3, HNRNPUL1,
FGFR1, HACD2, JMJD1C, FUS, VTI1A, MLLT10, YY1, SDC1, CALR, BRI3BP, USP34, CAMK2D, CALD1, MYOF, AKR1C2, PIGU, ACLY, CCT7, STAT1, PRR11, IPO8, MPG, PDE7B, ACTN4, NR6A1,
POFUT3, RGS20, TRIM37, MYO1E, STIL, HDLBP, GPX2, RPL7L1, ATP2A2, ALDH1A1, RAD18, MKNK2, PRTG, RBMX, EIF5AL1, GFOD1, RAD51B, IGF2BP1, CNOT1, RPS6, CENPP, JPT1, FTL, IARS1, ICE1,
LARP1, UBE2R2, WWTR1, NPAT, MGST3, HSPG2, XRCC5, MYO19, GLIS3, GRAMD1B, TATDN1, CENPI, CCDC88A, LDHA, KPNA2, DIAPH3, POLR2L, TMPO, TTC28, SRP72, SCAI, STXBP4, CDK6, LATS2, MIS18BP1,
TP53I3, PTMS, SF3B1, PPP2R5C, MRPS11, UBAP2, IQGAP1, CCND1, HEATR1, RPL3, ASAP1, FBXO17, HJURP, GPRC5A, NRDC, IGF1R, RPS9, ASPM, ZCCHC7, PARD3, RPS21, SLC16A4, PMS2, CERS6, DEPDC1B,
FANCD2, KMT2C, KHSRP, DLG1, LAMA5, SEL1L, CYP4F3, KANSL1, ERC2, PRKD3, ZFR, RERE, KIF18A, CLU, MELK, PLCH1, CCND3, EFL1, TMEM131, IST1, RPN2, BDP1, SLC11A2, GPC6, SMC4,
CEMIP2, SLC7A11, TPT1, EIF4G3, TK1, RNF213, PBX1, G3BP1, PDE3A, CAP1, EPAS1, RAI1, THRB, WDPCP, TET1, TPM2, WWC2, RREB1, PSMA7, PTBP1, WWC1, LPCAT3, MYO5A, SEC63, HNRNPU,
KIF21A, SPATS2, ETF1, KRT8, TOM1L1, ENO1, CAVIN1, VDAC2, KNTC1, MCM4, ACOD1, PHB2, ABHD18, DNM2, RPLP0, TMED3, GAPDH, THADA, HSPD1, FARS2, POLE, EIF2AK2, NPM1, SIPA1L3, RBL1,
MASTL, TSC22D1, DNA2, TNS3, PRKCA, EGLN1, SLC7A5, UNC45A, NDUFV3, ATG7, TAF2, COPS3, MMS22L, ACTG1, PFN1, ASH1L, FOXM1, AKR1C3, CD59, RPL10A, SCD, CMIP, NUP98, PHGDH, KPNB1,
ABTB3, KNL1, CKAP5, CENPN, HSP90B1, RPS19, FAF1, EDN1, SEMA3C, ANXA1, DAG1, DPP8, TPI1, UBTF, MAP2K6, TRIM28, PPP4R3B, PRPF8, PEG10, MTHFD1, TOPBP1, RFX7, MED29, ITGB1, AK1,
KRCC1, ATAD2, IPO11, RRM2, SUCLG2, ASCC3, VPS72, SNX24, MRRF, TMOD3, BSG, HINT1, NEDD4L, CHCHD2, CRLF3, OLA1, PDIA6, POLA2, CCDC57, ANP32A, TOP2A, TUBB, PHF14, SLIT3, KRT18,
SPTBN1, ROBO1, SMARCA4, SMAD4, MKI67, RPL19, PHIP, RABL6, SYNCRIP, RFX2, ZNF146, ATRAID, S100A11, BICC1, NCAPD3, ATP5MF, RAB10, RBM14-RBM4, S100A6, RAB11FIP3, HERC4, KPNA4, FOXA2, ATAD5, EIF5B,
TUBA1B, DCDC2, NUP160, TXNRD1, VIM, XPO1, FNDC3B, CYP24A1, PRKDC, SLC12A2, TPM3, SON, CLDN2, HSP90AB1, XXYLT1, UBE2N, EP300, HSPB1, LRRC58, EXOC6, PPIB, GCN1, CENPF, LETMD1, NR2F2,
EPRS1, FZD6, NRCAM, NDC1, ARHGAP11B, PDXK, UBC, RAI14, DIXDC1, TRAPPC9, EMSY, HAT1, MRPS34, PAPPA, LPP, HMGCS1, PDLIM5, RPL38, YWHAE, RNASE12, ATP6AP1, TPCN1, STRN, AGAP1, CAPNS1
